Gene set: CPC006 HA1E 6H-bms-754807-10.0
Species: Homo sapiens
Database: Enrichr library LINCS L1000 Chem Pert
Set type: genes differentially expressed after treatment with a drug or compound
Resource: https://clue.io/

Up-regulated or higher (38):
- ERG28 (ergosterol biosynthesis 28 homolog)
- NPAS1 (neuronal PAS domain protein 1)
- IL16 (interleukin 16)
- RARB (retinoic acid receptor beta)
- ERLIN1 (ER lipid raft associated 1)
- C2CD5 (C2 calcium dependent domain containing 5)
- TAF6 (TATA-box binding protein associated factor 6)
- PNLIPRP2 (pancreatic lipase related protein 2 (gene/pseudogene))
- BTF3P11 (basic transcription factor 3 pseudogene 11)
- IFNGR1 (interferon gamma receptor 1)
- ABHD2 (abhydrolase domain containing 2, acylglycerol lipase)
- NRSN2 (neurensin 2)
- ITGB3 (integrin subunit beta 3)
- PMPCA (peptidase, mitochondrial processing subunit alpha)
- ACSL5 (acyl-CoA synthetase long chain family member 5)
- ADRB3 (adrenoceptor beta 3)
- RETREG2 (reticulophagy regulator family member 2)
- ST3GAL6 (ST3 beta-galactoside alpha-2,3-sialyltransferase 6)
- CD7 (CD7 molecule)
- CACNA1I (calcium voltage-gated channel subunit alpha1 I)
- CCND2 (cyclin D2)
- INHBE (inhibin subunit beta E)
- CCDC81 (coiled-coil domain containing 81)
- OXA1L (OXA1L mitochondrial inner membrane insertase)
- NRTN (neurturin)
- APOA1 (apolipoprotein A1)
- NPAS2 (neuronal PAS domain protein 2)
- HSPG2 (heparan sulfate proteoglycan 2)
- KIAA0894
- TAF1A (TATA-box binding protein associated factor, RNA polymerase I subunit A)
- P2RY2 (purinergic receptor P2Y2)
- PTK2B (protein tyrosine kinase 2 beta)
- APOOL (apolipoprotein O like)
- ANK2 (ankyrin 2)
- NR2F6 (nuclear receptor subfamily 2 group F member 6)
- AFF1 (ALF transcription elongation factor 1)
- CACNB1 (calcium voltage-gated channel auxiliary subunit beta 1)
- ADH5 (alcohol dehydrogenase 5 (class III), chi polypeptide)

Down-regulated or lower (10):
SLC5A6, HLA-DMA, SMNDC1, LAMP5, GAPDH, CITED2, C2, AKR1B1, TIMM9, CDK1
